# LJP005 MDAMB231 24H-PD-184352-1.11

Organism: Homo sapiens
Source: Enrichr library LINCS L1000 Chem Pert
Set type: genes differentially expressed after treatment with a drug or compound
Resource: https://clue.io/

Up-regulated or higher (23):
- AKAP12 (A-kinase anchoring protein 12)
- CP (ceruloplasmin)
- DEPTOR (DEP domain containing MTOR interacting protein)
- FAM117A (family with sequence similarity 117 member A)
- FHL1 (four and a half LIM domains 1)
- FZD5 (frizzled class receptor 5)
- IL1R1 (interleukin 1 receptor type 1)
- LOX (lysyl oxidase)
- MBNL2 (muscleblind like splicing regulator 2)
- MFAP5 (microfibril associated protein 5)
- MN1 (MN1 proto-oncogene, transcriptional regulator)
- MT1M (metallothionein 1M)
- MYL9 (myosin light chain 9)
- OSR2 (odd-skipped related transciption factor 2)
- PEX11A (peroxisomal biogenesis factor 11 alpha)
- PIR (pirin)
- SLC2A10 (solute carrier family 2 member 10)
- SLC39A14 (solute carrier family 39 member 14)
- SULF1 (sulfatase 1)
- TAGLN (transgelin)
- THBS2 (thrombospondin 2)
- TMEM47 (transmembrane protein 47)
- TPM2 (tropomyosin 2)

Down-regulated or lower (9):
- ETV1 (ETS variant transcription factor 1)
- MMP1 (matrix metallopeptidase 1)
- MMP9 (matrix metallopeptidase 9)
- POLB (DNA polymerase beta)
- RASA1 (RAS p21 protein activator 1)
- RRM2 (ribonucleotide reductase regulatory subunit M2)
- TM4SF1 (transmembrane 4 L six family member 1)
- TMEM158 (transmembrane protein 158)
- UBE2S (ubiquitin conjugating enzyme E2 S)
